Gene set: dexamethasone mus musculus gpl339 gds2314 chdir
Species: Mus musculus
Database: Enrichr library Drug Perturbations from GEO 2014
Study: GDS2314
Set type: genes differentially expressed after treatment with a drug or compound
Resource: http://www.ncbi.nlm.nih.gov/geo/

Up-regulated or higher (533):
1438152_AT, 1439200_X_AT, A2m, Acaa1b, Acat1, Aco2, Actg1, Actn1, Actr2, Actr3, Ada, Adcy7, Ahsp, Akr1a1, Akt1, Alad, Aldh1a3, Aldh9a1, Aldoa, Aldob, Alg5, Anapc5, Anxa11, Anxa2, Anxa4,
Anxa5, Apoh, Aprt, Arhgdib, Arl6ip1, Arpc1b, Arpc4, Ascl2, Ash2l, Ass1, Atox1, Atp1a1, Atp5f1a, Atp5f1b, Atp5f1c, Atp5f1e, Atp5if1, Atp5mc1, Atp5mc2, Atp5mc3, Atp5me, Atp5mf, Atp5pd, Atp5po, Atxn10,
Bag2, Baiap2l1, Basp1, Bbln, Bsg, Bub3, Bud31, C1qbp, Ca2, Calm1, Calm3, Calml4, Calr, Calu, Caprin1, Cat, Cbx3, Ccl27b, Cct2, Cct3, Cct6a, Cct7, Cct8, Cdc20, Cdc42,
Cdk1, Cdt1, Cers2, Cfl1, Chchd2l2, Cited2, Ckap4, Cks1b, Cks2, Clns1a, Clptm1l, Cmas, Cnbp, Cnn2, Cnot1, Col1a2, Col3a1, Col4a1, Col6a3, Cops6, Cops9, Cotl1, Cox4i1, Cox5a, Cox5b,
Cox6a1, Cox6b1, Cox6c, Cox7a2, Cox7c, Coxfa4, Creg1, Creld2, Cs, Ctnnb1, Cyb5a, Cyrib, Dbi, Ddb1, Ddost, Ddx39b, Dap3, Dna2, Dnaja1, Dnajb11, Dnajc3, Dsp, Dusp9, Dynll2, Dynlt1a,
Ebpl, Ech1, Eef1g, Eef2, Eif2s1, Eif2s2, Eif3a, Eif3c, Eif3e, Eif3g, Eif3i, Eif4a1, Eno1b, Erdr1x, Erp29, Erp44, Esd, Ets2, Eva1a, Fblim1, Fen1, Fermt2, Fh1, Flt1, Fmr1nb,
Fscn1, Fstl3, Gab1, Galk1, Gga2, Ghitm, Git2, Gkap1, Glipr1, Cycs, Gm10269, Gm10335, Gm12191, Gm12481, GM20253, Gm4076, Gm5526, Gm6402, Gm6682, Gm6788, Gm8894, Gnb4, Got2, Gpi1, Gpx4,
Gstt1, Gzmc, Gzmd, Gzme, Gzmf, Gzmg, H19, H2az1, Hadh, Hax1, Hbb-bh1, Hdac1, Hint1, Hmgb1, Hmgcs1, Hmgn2-ps1, Hmgn5, Hmox1, Hnrnpa2b1, Hnrnpab, Hnrnpc, Hnrnpf, Hnrnph1, Hnrnpu, Hsd11b2,
Hsd17b4, Hsp90aa1, Hsp90ab1, Hsp90b1, Hspa5, Hspa8, Hspd1, Hspe1, Idh1, Idh2, Idh3a, Igfbp4, Il2rg, Impdh2, Ino80, Kdelr1, Kdelr2, Kif22, Klhl22, Kpna2, Krt18, Krt19, Krt8, Kxd1, Lama5,
Laptm4a, Las1l, Lasp1, Ldha, Ldlr, Lgals1, Lgals9, Lifr, Limd2, LOC100048117, LOC100048552, LOC100504949, LOC630855, Lrrfip1, Magoh, Man1a, Manf, Mdh2, Metap1, Metap2, Mgst3, Micos10, Mif, Mmp1a, Morf4l2,
Mpzl2, Mrfap1, Mt1, Myh9, Myl12a, Naca, Nars1, Ncam1, Ndufa7, Ndufa8, Ndufab1, Ndufb11, Ndufb2, Ndufb4c, Ndufb5, Ndufb9, Ndufs2, Ndufs5, Ndufs8, Ndufv2, Nectin2, Nedd4, Nek6, Nhp2, Nipa2,
Nisch, Nkain1, Nme1, Nme2, Nnat, Nono, Npm1, Nrk, Nsfl1c, Nudt21, Nudt4, Nutf2-ps1, Oaf, Olr1, Ostc, P4hb, Pabpc1, Parva, Pbx2, Pcna, Pdcd5, Pdhb, Peg3, Pfn1, Pgk1,
Phb2, Phgdh, Phlda2, Pitrm1, Pkm, Pkp2, Plac1, Plac8, Plat, Plbd1, Ppib, Prdx1, Prelid1, Prickle4, Prl2a1, Prl2c1, Prl2c4, Prl3c1, Prl3d1, Prl3d2, Prl4a1, Prl6a1, Prl7a1, Prl7a2, Prl7d1,
Cap1, Psat1, Psma1, Psma2, Psma4, Psma5, Psmb7, Psmc2, Psmd2, Psmd6, Ptbp1, Ptger3, Ptges3, Ptma, Ptov1, Pttg1, RAB1, Rab10, Rac1, Ran, Ranbp1, Rap1a, Rars1, Rbm3, Rbx1,
Rgs5, Rhox5, Rhox6, Rnaset2a, Rnd2, Snurf, Rpl10a, Rpl11, Rpl13a, Rpl14, Rpl17-ps10, Rpl18, Rpl19, Rpl21, Rpl22l1, Rpl23, Rpl23a, Rpl24, Rpl27, Rpl27a, Rpl28, Rpl3, Rpl31-ps17, Rpl35, Rpl36,
Rpl36a, Rpl36al, Rpl39-ps1, Rpl4, Rpl41, Rpl6, Rplp0, Rplp1, Rplp2, Rpn1, Rps10, Rps11, Rps12-ps24, Rps13, Rps14, Rps15, Rps16-ps2, Rps17, Rps18, Rps19, Rps2, Rps21, Rps23, Rps24, Rps25, Rps26,
Rps27l, Rps27rt, Rps28, Rps3, Rps4l, Rps5, Rps6-ps4, Rps7, Rps8, Rps9, Rpsa, Rrm2, Rtraf, Samm50, Sap18b, Scd2, Scpep1, Sct, Sdc1, Sdf2l1, Sdha, Sdhb, Sec22b, Sec61a1, Sec61b,
Sec61g, Selenof, Selenoh, Selenos, Sema4d, Senp3, Septin9, Serp1, Serpina1b, Serpina1c, Serpinb6b, Serpinb9b, Serpinb9c, Serpinb9g, Serpinb9h, Serpine1, Serpinf2, Serpinh1, Set, Slbp, Slc12a7, Slc16a1, Slc22a5, Slc25a4, Slc2a3,
Slc38a4, Slc44a2, Snrpd1, Snrpd2, Snrpe, Snrpg, Snx17, Snx9, Sparc, Sqle, Sri, Srp68, Srsf1, Srsf2, Srsf3, Srsf6, Srsf7, Ssr1, Ssr2, Stmn1, Stt3a, Sub1, Suclg1, Sumo2, Syce2,
Tbc1d10b, Tbrg1, Tcp1, Tfpi, Tgfb3, Tgm2, Tinagl1, Tkt, Tln1, Tma7, Tmed2, Tmem128, Tmem14c, Tmem39a, Tmsb10, Tnfrsf9, Tomm20, Tpi1, Tpm1, Tpm2, Tpm4, Tra2b, Trap1a, Trmt112, Trpv2,
Tuba1a, Tuba1b, Tubb4b, Tubb5, Txn1, Ubb-ps, Ube2c, Ube2d3, Ube2l3, Ubfd1, Uba52, Ugdh, Ugp2, Ugt1a1, Upp1, Uqcrb, Uqcrc2, Vasp, Vcp, Vdac1, Vdac2, Vdac3, Vim, Vkorc1, Vps29,
Yipf5, Ywhab, Ywhae, Ywhaq, Zdhhc12, Zfp526, Zwint

Down-regulated or lower (726):
Hsd11b1, Itih5, Adm, Larp4b, Acvr1b, Rhoc, Cuzd1, Nupr1, Txnip, Qki, Chic2, Hint3, Rnf130, Eef1b2, Bst1, Pdk4, F3, Ank, Dag1, Ubxn1, Cd9, Htr2b, Arf6, Cpe, Plaur,
Mfap5, Ubxn2a, LOC100503721, Kitl, Hnrnpk, Fuca1, Rpl9, Anxa1, Smad4, Csrp1, Hadhb, Morf4l1, Mettl9, Slc25a51, BC022961, Txndc17, Psg16, Pnp2, Klf9, Akirin2, Ccn2, Ccn1, Itga6, Hbb-b2, Ca4,
Tmem37, LOC544903, Errfi1, Igfbp6, Tsc22d3, Rras2, Fmo1, Tfpi2, Nop10, Inhca, Apoa2, Prl8a6, S100a1, Sorbs1, Rc3h2, Cdkn1a, Bnip3, Abcg1, Irak1, Sfrp4, Paip2, Egln3, Ivns1abp, Ctsb, Rps20,
Stx7, Rdx, Saa3, Mgp, Cd68, Atp6v0c, Tprg1l, Tcn2, Derl1, Zfp706, Anxa8, Brk1, Atp6ap2, Htra1, Sult1d1, Rock1, Bok, Rhpn2, Tes, Psg17, Ccni, Prl5a1, Mgst1, Csf1, Pisd-ps3,
Grb10, Postn, Pls3, Saraf, Entpd2, Tmem140, Gabarap, Ccng1, Bag1, Cav1, Hcfc1r1, Cacul1, Cd320, Slc2a1, Ptpru, Klf6, Plp2, Edn2, Slc39a8, Qng1, Inmt, Rpl7, Rap1b, Kcnk1, Meg3,
Vegfd, Napsa, Fgg, Dmkn, Dstn, Myl12b, Tm2d2, Lyve1, Atp7a, Scel, Ell2, Ndufb6, Rab7, Sox4, Klf4, Cldn4, Ginm1, Kap, Prss23, Med10, Aoc1l2, Fdx1, Ctsr, Serinc1, Cts6,
Nr3c1, Aldh1a2, Gm3579, Samd8, Nppb, Lyz1, Nek7, Scara5, Pvr, Ctsd, Glg1, Cldn3, Igkv6-23, Gdi2, Ddr1, Glce, Hspb8, Actg2, Lmo7, Ramp1, Hipk3, Ctsj, Dusp1, Mfap3, Yif1a,
Rbp1, Tnfrsf11b, Fcgr3, Rnase4, Rps29, Lum, Tmed9, Arf4, Krt14, Xbp1, 1452452_AT, Eif5, Psmd1, Adamdec1, Tagln, Cebpb, Wipi1, Papola, Taf7l, Nfkbia, Zdhhc9, Rnase2a, Atp6v1a, Sprr2a2, Crip2,
Dab2, Ctss, Ube2e1, Gng11, AV174022, Hsd17b12, Serinc3, Aqp8, Eif1, Riok3, Dcn, Sesn1, Rbms1, S100g, Ube2d2a, Apom, Fos, Rpl13, Acsl4, Ephx1, Ndel1, Pla2g7, Slc23a3, Ier3, Crebrf,
Emp1, Pdia5, Mkrn1, Gpx1, Vdr, Lamtor5, Poldip3, Ptbp3, Marcksl1, Gclc, Ceacam14, Snap23, Tbc1d15, Slc20a2, Ace2, B2m, Ctsz, Igf2, Spint1, Septin4, Elk4, Il1r2, Hba-a2, Antxr1, Nrep,
Uchl4, Npc2, Chp1, Spsb1, Csf1r, Ceacam12, Akr1b7, Lpin2, Pdzk1ip1, Igfbp1, Ahcyl2, Fbln1, Hexa, Amot, Gjb2, Ctsl, Slco2a1, Sptbn1, Cdh1, Tmbim1, Tent5c, Dhcr24, Atp6ap1, Hspb1, Pmepa1,
2700079J08Rik, Ammecr1l, Psg23, Mcl1, Adamts1, Ctsh, Ddrgk1, BG069607, Gsto1, Trim25, Txnl1, Htatsf1, Rpl26, Ypel3, Pgf, Ehd4, BG862223, Adam10, Ctsm, Cdkn1b, Kras, C78339, Snhg6, Ctla2b, Stmp1,
Mid1ip1, Epb41l4a, Rhob, Hexb, Zfp622, Atp6v1g1, Lpin1, Foxp1, Prl8a9, Vapa, Apoe, Ncor1, Klf5, Asb11, Tspan3, Myo1c, Ppp3ca, Plpp1, Lgmn, Lamp1, Sprr2f, Xist, Zfand5, Prnp, Lpl,
Ppp2ca, Ttr, F11, Cpeb4, Rps4x, H2bc4, Neat1, Tmprss4, Pdgfrb, Ywhaz, Tpp1, Natd1, Serping1, Pnrc1, Sun2, Vldlr, Ctsk, Fxyd5, D8Ertd738e, Lgals3bp, Sh3bgrl, Spp1, Sgpp1, F2, 2010003K11Rik, Cep350,
Abca1, Afp, Skil, Apmap, Pnp, Actb, Rpl37a, Tnnc1, Tgoln1, Ghr, Ifitm3, Mff, Twsg1, Id3, Fabp3, Gm19579, Kctd10, Tex264, Uap1l1, Timp3, Pabpn1, Psmb4, Hbp1, Rabac1, Syap1,
Pdgfb, Smap1, Ahnak, Map1lc3b, Sumo1, Glul, Psmd8, Ptpn2, BC094435, Grn, F2r, Ly6c2, Pcyox1, Slc25a5, Timp2, Gpx3, Ptpn12, Sdcbp, Ndrg1, Bbx, Anxa3, H2-T11-ps, Socs2, Septin7, Guca2b,
Serpinb6a, Bex1, Cited1, Tpbpa, Rtn4, Cmtm7, Plpp3, Cryab, Niban2, Crip1, Fbxw11, Stard8, Iqgap1, Esam, Ly6a, Prkci, Tspan9, Luc7l2, Cldn10, Calml3, Aplp2, Lepr, Prl2b1, Arfgef1, Haus4,
Sdf4, Inhba, Cisd1, Ly6f, H2-K1, Fabp4, Bnip3l, Col4a2, Tapbp, Trp53inp1, Cyp17a1, Utrn, H2bc24, Sgk1, GM19420, Klk1, Igfbp3, Kcne2, Gkn1, Fn1, Clu, Ctsq, Mmp11, C3, Arl5a,
Tfrc, Tgfb2, Snca, Plac9, Fxyd6, Dlg1, Canx, Ndfip1, Ceacam11, Sparcl1, Cstb, Lamtor1, Apoa1, Pbrm1, Itih3, Eif4a2, Popdc3, Cyp11a1, St3gal6, Fhl1, Bcap31, Dnajb9, B4galt1, Sacm1l, Gstm1,
Gbp7, Hagh, Prl3b1, Ubc, Mpp1, Pdgfra, Trim27, Podxl, Maged1, Rnf128, Cnpy2, Plekhh1, Pdgfa, Itgb5, Kng1, Hsd17b11, Atp6v1e1, Arf2, Rpl17-ps9, Rmnd5a, Crim1, Slc20a1, Akr1c18, Smad1, Cdc50a,
Pbxip1, Lrpap1, Rab31, Cd55, Tbl1x, Tdrp, Kit, Rras, Mmp14, Sult1e1, Cd81, Itm2b, Mxi1, Reep3, Pla1a, MARC2, Pdcd6, Lyz2, Myadm, Cd2ap, Tpt1, Cnn3, H6pd, Cbfb, Gns,
Acer2, Pdpk1, Rab21, Htra3, Ube2s, Pura, Rpl5, Lypd8, Slc7a9, Selenop, Psg28, Abhd4, Zdhhc14, Ctsc, Spin1, Sod3, Erlec1, Cramp1, Erbin, Hopx, Cd24a, Myl9, Btg1, Sin3b, Gm5805,
Rgcc, Adam9, Arhgef18, GM19558, Cds2, Gm13430, Sgk3, Fgb, Gabarapl1, Igfbp7, Atf4, Limd1, Cavin1, Tmed10, Degs2, Cystm1, Acta2, Lbp, Psg18, Tsc22d1, Lamp2, Cebpd, Fcgrt, Lcmt1, Psenen,
Slc6a8, Fbln7, Rab11fip5, Apob, Selenok, Rfk, Cts3, Bmpr1a, Cdo1, Pisd-ps1, Cldn2, Tmem109, Bex4, Apoa4, Perp, Ppp1cb, Atp6v1b2, Nr1d2, Snx2, Mapre2, Zfand2a, Gm4354, Tceal9, Gng12, Gm13363,
Abcb1b, Hsd3b1, Spint2, Clic4, Tm9sf2, Vcl, Ap3s1, Slc25a39, Wdr26, Vasn, Skic8, Atp6v0e, Ptp4a1, Mbnl1, Tph1, Hmgn1, Eeig1, Pepf, Cd151, Prdx4, Fth1, Plvap, Mylk, Rtp4, Pcnp,
Cst3, H1f2, Hsd3b7, Slc40a1, Aqp5, Pmp22, Rbbp7, Ltbp3, Phlda3, Retreg1, Prl8a2, Chchd2, Purg, 2010204K13Rik, Itpk1, Sil1, Laptm4b, Ddx5, Rnf11, Rnps1, Tm4sf1, Malat1, Spp2, Osbpl9, Brd4,
Plagl1, Tgfbr2, Arglu1, BB794742, Ctsa, Morf4l1-ps1, Ypel5, Marcks, Clic1, Mgll, Fabp5, Igfbp2, Calm2, Fgl2, Gm3150, Ndst1, Sec62, Psg-ps1, Hsbp1, Jade1, H2-D1, Tuba4a, 1435789_X_AT, Ccl21b, Trf,
Serpine2, Smim14, Ramp3, Bri3, Itm2c, Ifitm2, Ppp1r2, Cdk16, 4833439L19Rik, Fga, Ftl1, Tmed3, Gkn2, Hacd2, E430024C06RIK, Acvrl1, Rbp4, Dazap2, H3f3b, Cntd1, Lcn2, Odc1, Eif4h, Spink1, Atp1b1, Pisd,
Fxyd3, Plet1, Srgn, Tgoln2, Alas2, Nckap1, S100a10, Rflnb, Tpbpb, Ptgds, Kcnk5, Arln, Elf1, Ctla2a, Wwtr1, Cyb5r3, Fam120a, Ctnna1, Gsn, Prl8a8, Sftpd, Dusp16, Gm16409, Psme4
